Silenced gene: CMTM3
Species: Homo sapiens
Database: CM4AI KOLF21J CRISPRi Gene Perturbation Atlas, Harmonizome

Up-regulated genes (225):
CHRFAM7A, H2BC13, AWAT2, VASN, SPATS2L, TMPPE, XKR3, H2AC1, ROBO4, ZSCAN1, SLC22A4, BTLA, ZNF527, PLA2G1B, CCDC154, SSC4D, OGA, C7orf33, CISD1, BMP5, RBP4, ERICH4, HHIPL2, ARHGAP36, MS4A12,
CMPK2, SLC6A19, ATP2B3, ECT2, TNIK, NCKAP1L, PPP6R2, VCX, OSBPL9, PARP10, S100A14, LGALS4, TRIM63, B9D2, TINAGL1, EMX2, DMRT1, ACKR1, CDK5R2, IZUMO2, KLRC4, ULBP3, PCDHGB3, MYC, TACR2,
CRB3, RASSF4, CPO, HTR2A, PLPP4, AOC1, RNF113B, ALKBH4, ZNF680, CARD9, GARIN6, CPSF4L, DNASE1L2, EIF2S3B, EREG, TLR8, LRG1, SMIM22, TRAF3IP3, PDHB, MAP3K7CL, CHRM1, PCDH8, IFNK, CD68,
XAF1, PLEK2, WHAMM, FAM237B, SMARCD2, NR1I2, ALDH3A1, KCTD1, PRPH, GPR20, SLC6A2, DRD4, GLYAT, TDRD6, LOC124901449, PRSS55, PTPN20, PGBDF, CLK4, KCP, CYP2E1, ZNF704, ITGA8, LAMB3, CCDC27,
P2RX1, PPAN, ZAP70, DCAF4L1, NANOS3, SLC12A3, SEZ6, ADGRD1, GRAPL, KCNJ9, ITGB7, HPGDS, TEX26, UBP1, ABCG8, RABGAP1L, GSTT2, IL5, ATP10B, SFMBT2, FBXO47, CHI3L2, EVA1A, GZMM, CHIC2,
FAM90A26, OTOL1, GALNTL5, PITX2, YIPF7, PTH1R, PCDHB11, THEMIS, TMEM132D, PSMB8, MS4A13, LOC114841035, MAST1, TRPM5, CA9, SLC32A1, ROM1, CHMP3, LOC128125816, PGM5, MS4A5, TRPM1, PROKR1, GRP, C20orf144,
CPA4, TSPAN8, CYP3A4, KRTAP1-4, TSPAN4, ZBTB12, N4BP1, SMYD1, VTN, S100G, YES1, FAM187B, LRRC10B, SIX2, ODAD4, OR11G2, AKNAD1, SOSTDC1, IL31RA, OR10K2, SPIN2B, KRT20, OR5B2, JAM3, CHRNA1,
OR1B1, REELD1, TEX38, ITIH3, BFSP2, P2RY6, GCFC2, ZNF534, DHRS12, SKI, FUT8, ANKRD34A, C20orf202, BSND, GFAP, GJB5, SOHLH1, BPIFB4, CCR3, OAS1, TSPAN1, ANKRD30A, LRRC63, SYNPO2L, XDH,
MBD3, NAIF1, PGA5, PIWIL1, TNIP1, NIM1K, KHDC3L, REEP1, EDAR, ZSCAN23, MYEOV, ZNF541, ACY3, KISS1, RACGAP1, AQP3, HEBP1, ZNF609, GPRC5C, IRF5, CSPP1, SLC23A3, NRAP, C8G, ULBP2
